Organism: Homo sapiens
Source: Enrichr library LINCS L1000 Chem Pert
Set type: genes differentially expressed after treatment with a drug or compound
Resource: https://clue.io/

Up-regulated or higher (5):
CTSH HOMER3 MEIS2 PEG3 SPINT2

Down-regulated or lower (13):
ARL4C, CDK6, COL3A1, CXCL1, DNAJC12, GPM6B, KRT14, PI3, POLG2, RUNX3, TFPI2, TM4SF1, ZNF185

Set: LJP007 A549 24H-TPCA-1-3.33
